Organism: Homo sapiens
Source: Harmonizome dataset LINCS L1000 CMAP Signatures of Differentially Expressed Genes for Small Molecules
Set type: small molecule perturbation
Association: gene-small molecule associations by differential expression of gene following small molecule perturbation
Measurement: gene expression by L1000 assay

Increased expression (64):
- NEFH (neurofilament heavy chain)
- SPON1 (spondin 1)
- BCL2A1 (BCL2 related protein A1)
- TNFAIP3 (TNF alpha induced protein 3)
- NRIP3 (nuclear receptor interacting protein 3)
- RGS1 (regulator of G protein signaling 1)
- IL13RA2 (interleukin 13 receptor subunit alpha 2)
- SRPX (sushi repeat containing protein X-linked)
- OAT (ornithine aminotransferase)
- PMEL (premelanosome protein)
- SORD (sorbitol dehydrogenase)
- WT1 (WT1 transcription factor)
- MSLN (mesothelin)
- SLC2A3 (solute carrier family 2 member 3)
- VPS28 (VPS28 subunit of ESCRT-I)
- KAZN (kazrin, periplakin interacting protein)
- GAS1 (growth arrest specific 1)
- KLK11 (kallikrein related peptidase 11)
- MLANA (melan-A)
- HMOX1 (heme oxygenase 1)
- CXCL8 (C-X-C motif chemokine ligand 8)
- SELL (selectin L)
- TYR (tyrosinase)
- GDF15 (growth differentiation factor 15)
- LGALS3BP (galectin 3 binding protein)
- GPR137B (G protein-coupled receptor 137B)
- SERINC5 (serine incorporator 5)
- 1060P11.3
- DHRS7 (dehydrogenase/reductase 7)
- NR2F1 (nuclear receptor subfamily 2 group F member 1)
- AMPD3 (adenosine monophosphate deaminase 3)
- VAT1 (vesicle amine transport 1)
- RNF144A (ring finger protein 144A)
- TPP1 (tripeptidyl peptidase 1)
- LEF1 (lymphoid enhancer binding factor 1)
- DNTT (DNA nucleotidylexotransferase)
- IL6R (interleukin 6 receptor)
- LCN2 (lipocalin 2)
- SERPINE2 (serpin family E member 2)
- NR4A2 (nuclear receptor subfamily 4 group A member 2)
- POLG2 (DNA polymerase gamma 2, accessory subunit)
- CTSB (cathepsin B)
- MARCKSL1 (MARCKS like 1)
- LGALS3 (galectin 3)
- DEFB1 (defensin beta 1)
- KLK10 (kallikrein related peptidase 10)
- SQSTM1 (sequestosome 1)
- DCT (dopachrome tautomerase)
- PEG3 (paternally expressed 3)
- IFI16 (interferon gamma inducible protein 16)
- KLK6 (kallikrein related peptidase 6)
- PLIN2 (perilipin 2)
- TMOD1 (tropomodulin 1)
- SLC1A4 (solute carrier family 1 member 4)
- SNCA (synuclein alpha)
- GNPDA1 (glucosamine-6-phosphate deaminase 1)
- BST2 (bone marrow stromal cell antigen 2)
- SOAT1 (sterol O-acyltransferase 1)
- SLC16A6 (solute carrier family 16 member 6)
- MXI1 (MAX interactor 1, dimerization protein)
- RPL31 (ribosomal protein L31)
- RRAGD (Ras related GTP binding D)
- EDNRB (endothelin receptor type B)
- IFI27 (interferon alpha inducible protein 27)

Decreased expression (34):
- CA12 (carbonic anhydrase 12)
- COL5A2 (collagen type V alpha 2 chain)
- CPE (carboxypeptidase E)
- CTSC (cathepsin C)
- CYP26B1 (cytochrome P450 family 26 subfamily B member 1)
- DPYSL2 (dihydropyrimidinase like 2)
- E2F2 (E2F transcription factor 2)
- EFEMP1 (EGF-like fibulin extracellular matrix protein 1)
- ENPP2 (ectonucleotide pyrophosphatase/phosphodiesterase 2)
- GBP1 (guanylate binding protein 1)
- GSE1 (Gse1 coiled-coil protein)
- GZMB (granzyme B)
- GZMH (granzyme H)
- ID1 (inhibitor of DNA binding 1)
- IGHM (immunoglobulin heavy constant mu)
- LMO3 (LIM domain only 3)
- MAOA (monoamine oxidase A)
- MBOAT7 (membrane bound acylglycerophosphatidylinositol O-acyltransferase MBOAT7)
- NKG7 (natural killer cell granule protein 7)
- NUAK1 (NUAK family kinase 1)
- PER2 (period circadian regulator 2)
- PLCB1 (phospholipase C beta 1)
- PLK2 (polo like kinase 2)
- POSTN (periostin)
- PPL (periplakin)
- PRR15L (proline rich 15 like)
- SDC2 (syndecan 2)
- SLC39A6 (solute carrier family 39 member 6)
- TMEM176B (transmembrane protein 176B)
- TNFSF10 (TNF superfamily member 10)
- TNS3 (tensin 3)
- VCAN (versican)
- VSNL1 (visinin like 1)
- WIF1 (Wnt inhibitory factor 1)

Set: BRD-K16947188_N-(2-ethoxyphenyl)-4-morpholino-6-(pyrrolidin-1-yl)-1,3,5-triazin-2-amine hw-gc-act07_A375_24.0_h_10.0_um
